Organism: Homo sapiens
Source: ChEA3 benchmark signatures
Content: genes that go down after a single transcription factor is knocked out, knocked down or overexpressed (GEO study)

Genes (276):
SYNJ2, TEAD1, RPS6, LAMB1, KRT18, STK17A, MOXD1, MTPN, SFRP1, ANLN, ADAM19, FSTL1, RPL4, PALM2AKAP2, RPS19, GNG12, IPO5, SCG2, CLIC4, HMGA1, ACTG1, RPL10A, TANC2, S100A6, RNASE12,
RPL17, RDH10, TAGLN2, CTNNA1, POGLUT3, EZR, PSMD2, RPS28, MBNL2, FST, MT-ND4L, POSTN, GNAI2, RPL15, MYO10, CDKN1A, FOSL1, HNRNPA1, MRC2, SDC1, CLTC, NEDD4, RPS3, HNRNPA2B1, RPL9,
RPS14, FKBP1A, ATP13A3, RTN4, UBE2H, RPS15, PRSS12, LTBP1, RAI14, PTMA, CLIC1, HDLBP, DPYSL3, SLIT2, LRRC59, UBA6, PDGFC, VCL, ITGB1, MBNL1, CHCHD2, TMSB10, CCDC85A, EHD2, PPIA,
DPYD, SRPX, RPS8, ANKRD50, SEMA3D, TRIO, ANXA2, TMEM123, PAPPA, CORO1C, ANXA5, SDC4, TUBA1B, TNC, EMP1, CDH2, TPM2, IPO7, CD59, FLNB, HMGB1, BZW1, DKK2, PRSS23, RPL28,
AHNAK2, KCNAB1, LASP1, PDIA4, RPSA, FMN1, MYLK, RPL18, PCOLCE, ELK3, BCL9L, FTL, DPY19L1, RPL9P8, ACTN4, TMEM158, SULT1B1, RASA1, RPS16, FGF23, RPS7, ANTXR1, GREM1, EIF4B, RPL7,
MT-ND5, AHNAK, SYNCRIP, CDC50A, MAP4, ENO1, CAV2, ENPP2, RPL19, TGFB1, SYPL1, RPS2, TGFBI, VAT1L, HLA-C, SEMA3C, PFKP, TUBB6, ANXA1, LPP, RPL27A, RPLP1, AMOTL2, PRRX1, EMILIN1,
EIF4G2, LMNA, GAPDH, EEF1A1, MMP2, DKK3, LAYN, COL6A3, ADGRL2, TPBG, RPL3P4, RPL18A, CFL1, RBBP7, MME, CCNA2, PABPC1, RPLP0, ADAMTS9, CD44, SLC38A4, CRIM1, CTDSP2, AEBP1, MARCKS,
CAV1, NPM1, RPL5, RPL8, RPL7A, RPL29, CAP1, CAVIN1, MET, LTBP2, SLC25A3, DOCK11, COL5A2, SPARC, INHBA, RPS10, SERPINE1, ADGRG6, TXNDC5, ACTB, H3-3B, NT5E, ITGA2, DST, GANAB,
ANTXR2, DNMBP, HNRNPK, SCARA3, MT-CO1, TPM1, PKM, AXL, NIBAN2, CRTAP, CCN1, ITGA3, COTL1, RPL35, CRYBG1, MMP3, TPM4, RPL36, LDHA, ID1, CREB3L2, LGALS1, ITGA6, ASAP1, TNS3,
LRRFIP1, CTHRC1, POLR1G, FNDC3A, MSN, IRAK1, FLNC, RPS5, MICAL2, FLNA, THSD4, DKK1, RPS3A, IQGAP1, TMSB4X, MYH9, PFN1, SMAD9, KCNMA1, RPS23, MYOF, ASPH, FAM131B, RPL13A, DCBLD1,
MXRA5, ZYX, ABCC3, THBS2, ARF6, YWHAQ, RPL14, VIM, BAZ1B, PLAU, MVP, EIF4A1, CCDC71L, RACK1, NAP1L1, SH3KBP1, COL3A1, HEG1, ARHGAP18, RPL6, HNRNPUL1, NRP1, VMP1, SERPINB7, DEK,
ANKRD28

Experiment: EBF3 OE SKNSH HUMAN GSE90682 RNASEQ DOWN
